Organism: Homo sapiens
Source: Harmonizome dataset NIBR DRUG-seq U2OS MoA Box Gene Expression Profiles
Set type: drug perturbation
Association: gene-drug perturbation associations by differential expression of gene following drug perturbation
Measurement: gene expression by RNA-seq

Increased expression (20):
TIMM8B, WDR13, VAPA, CCT7, MICA, APRT, SPATC1L, VRK1, OAZ1, MVP, APEH, SRMS, VCX2, RACK1, MYL2, RPS16, BAG6, OLFML3, RPL37A, COX8A

Decreased expression (7):
- RBBP4 (RB binding protein 4, chromatin remodeling factor)
- AMFR (autocrine motility factor receptor)
- COMMD6 (COMM domain containing 6)
- SRPX (sushi repeat containing protein X-linked)
- CALM2 (calmodulin 2)
- SIRPA (signal regulatory protein alpha)
- UBE2L6 (ubiquitin conjugating enzyme E2 L6)

Gene set: CB-77-KL88_0.1uM
Dose=0.1uM, 1,2-Benzenediol, 4-(2-amino-1-hydroxyethyl)-, alpha-Adrenoceptor Antagonists targeting ADRA1B (Novartis, 951)
Link: https://pubchem.ncbi.nlm.nih.gov/compound/951
